Gene set: CPC008 HT29 6H-BRD-K77681376-10.0
Species: Homo sapiens
Database: Enrichr library LINCS L1000 Chem Pert
Set type: genes differentially expressed after treatment with a drug or compound
Resource: https://clue.io/

Up-regulated or higher (62):
- CCDC59 (coiled-coil domain containing 59)
- NOS2 (nitric oxide synthase 2)
- ECEL1 (endothelin converting enzyme like 1)
- CHRNA2 (cholinergic receptor nicotinic alpha 2 subunit)
- EIF3G (eukaryotic translation initiation factor 3 subunit G)
- ARHGDIA (Rho GDP dissociation inhibitor alpha)
- ADAMTS7 (ADAM metallopeptidase with thrombospondin type 1 motif 7)
- PRR16 (proline rich 16)
- CD44 (CD44 molecule (IN blood group))
- CALU (calumenin)
- TGFB2 (transforming growth factor beta 2)
- CPSF7 (cleavage and polyadenylation specific factor 7)
- OLFML2B (olfactomedin like 2B)
- DOCK6 (dedicator of cytokinesis 6)
- TANK (TRAF family member associated NFKB activator)
- ATP8A1 (ATPase phospholipid transporting 8A1)
- CDV3 (CDV3 homolog)
- NOTCH2 (notch receptor 2)
- EPS8L2 (EPS8 signaling adaptor L2)
- LHCGR (luteinizing hormone/choriogonadotropin receptor)
- DICER1 (dicer 1, ribonuclease III)
- PTPN22 (protein tyrosine phosphatase non-receptor type 22)
- ATF7IP (activating transcription factor 7 interacting protein)
- CNOT8 (CCR4-NOT transcription complex subunit 8)
- B9D2 (B9 domain containing 2)
- ST6GALNAC2 (ST6 N-acetylgalactosaminide alpha-2,6-sialyltransferase 2)
- KRT13 (keratin 13)
- LIMK2 (LIM domain kinase 2)
- ZFAND5 (zinc finger AN1-type containing 5)
- PLXNB2 (plexin B2)
- ALDH1A3 (aldehyde dehydrogenase 1 family member A3)
- PPFIBP2 (PPFIB scaffold protein 2)
- ADARB1 (adenosine deaminase RNA specific B1)
- PRDM2 (PR/SET domain 2)
- TCF12 (transcription factor 12)
- GYG2 (glycogenin 2)
- DOCK9 (dedicator of cytokinesis 9)
- AP2B1 (adaptor related protein complex 2 subunit beta 1)
- NPHP4 (nephrocystin 4)
- TEDC2 (tubulin epsilon and delta complex 2)
- IER3IP1 (immediate early response 3 interacting protein 1)
- C11orf71 (chromosome 11 open reading frame 71)
- C6orf120 (chromosome 6 open reading frame 120)
- CLCN4 (Cl-/H+ antiporter 4)
- LAMC3 (laminin subunit gamma 3)
- JUN (Jun proto-oncogene, AP-1 transcription factor subunit)
- ATP6V0A1 (ATPase H+ transporting V0 subunit a1)
- DECR2 (2,4-dienoyl-CoA reductase 2)
- UTP14A (UTP14A small subunit processome component)
- IQGAP1 (IQ motif containing GTPase activating protein 1)
- CDK10 (cyclin dependent kinase 10)
- WSB1 (WD repeat and SOCS box containing 1)
- CEP72 (centrosomal protein 72)
- CARMIL1 (capping protein regulator and myosin 1 linker 1)
- EZR (ezrin)
- INF2 (inverted formin 2)
- C2orf68 (chromosome 2 open reading frame 68)
- PATZ1 (POZ/BTB and AT hook containing zinc finger 1)
- ASS1 (argininosuccinate synthase 1)
- TGM2 (transglutaminase 2)
- FBXL8 (F-box and leucine rich repeat protein 8)
- PRCP (prolylcarboxypeptidase)

Down-regulated or lower (145):
- ABCA5 (ATP binding cassette subfamily A member 5)
- ABCA6 (ATP binding cassette subfamily A member 6)
- ABCF1 (ATP binding cassette subfamily F member 1)
- ADCY10 (adenylate cyclase 10)
- AKAP13 (A-kinase anchoring protein 13)
- ALDH3B2 (aldehyde dehydrogenase 3 family member B2)
- ALDOA (aldolase, fructose-bisphosphate A)
- ALOX5AP (arachidonate 5-lipoxygenase activating protein)
- ALX3 (ALX homeobox 3)
- AMDHD2 (amidohydrolase domain containing 2)
- ANGPTL2 (angiopoietin like 2)
- ANK1 (ankyrin 1)
- ANKRD12 (ankyrin repeat domain 12)
- ANKRD36BP2 (ankyrin repeat domain 36B pseudogene 2)
- ANXA5 (annexin A5)
- APEH (acylaminoacyl-peptide hydrolase)
- ARHGAP25 (Rho GTPase activating protein 25)
- ARHGAP28 (Rho GTPase activating protein 28)
- ARHGAP32 (Rho GTPase activating protein 32)
- ARID3B (AT-rich interaction domain 3B)
- ARPC2 (actin related protein 2/3 complex subunit 2)
- ASMT (acetylserotonin O-methyltransferase)
- ASPHD1 (aspartate beta-hydroxylase domain containing 1)
- ATG4B (autophagy related 4B cysteine peptidase)
- ATXN7L1 (ataxin 7 like 1)
- AUP1 (AUP1 lipid droplet regulating VLDL assembly factor)
- AURKA (aurora kinase A)
- B4GALT1 (beta-1,4-galactosyltransferase 1)
- BCR (BCR activator of RhoGEF and GTPase)
- BFAR (bifunctional apoptosis regulator)
- BSPRY (B-box and SPRY domain containing)
- CA12 (carbonic anhydrase 12)
- CACNA1I (calcium voltage-gated channel subunit alpha1 I)
- CACNA2D1 (calcium voltage-gated channel auxiliary subunit alpha2delta 1)
- CACNB1 (calcium voltage-gated channel auxiliary subunit beta 1)
- CACNB3 (calcium voltage-gated channel auxiliary subunit beta 3)
- CALCRL (calcitonin receptor like receptor)
- CASKIN2 (CASK interacting protein 2)
- CASP3 (caspase 3)
- CBFB (core-binding factor subunit beta)
- CCDC15 (coiled-coil domain containing 15)
- CCDC40 (coiled-coil domain 40 molecular ruler complex subunit)
- CCL5 (C-C motif chemokine ligand 5)
- CD180 (CD180 molecule)
- CD81 (CD81 molecule)
- CDX1 (caudal type homeobox 1)
- CHI3L1 (chitinase 3 like 1)
- CHIC2 (cysteine rich hydrophobic domain 2)
- CHRNG (cholinergic receptor nicotinic gamma subunit)
- CLN3 (CLN3 lysosomal/endosomal transmembrane protein, battenin)
- CNIH1 (cornichon family member 1)
- CNOT4 (CCR4-NOT transcription complex subunit 4)
- COL10A1 (collagen type X alpha 1 chain)
- COPS7A (COP9 signalosome subunit 7A)
- CRIM1 (cysteine rich transmembrane BMP regulator 1)
- CTRL (chymotrypsin like)
- CTSD (cathepsin D)
- CUL9 (cullin 9)
- CYBB (cytochrome b-245 beta chain)
- CYLD (CYLD lysine 63 deubiquitinase)
- CYP27B1 (cytochrome P450 family 27 subfamily B member 1)
- DAXX (death domain associated protein)
- DCAF8 (DDB1 and CUL4 associated factor 8)
- DDIT4 (DNA damage inducible transcript 4)
- DEGS1 (delta 4-desaturase, sphingolipid 1)
- DENND1C (DENN domain containing 1C)
- DEPDC5 (DEP domain containing 5, GATOR1 subcomplex subunit)
- DERA (deoxyribose-phosphate aldolase)
- DLEU1 (deleted in lymphocytic leukemia 1)
- DNAI2 (dynein axonemal intermediate chain 2)
- DNAL4 (dynein axonemal light chain 4)
- DNALI1 (dynein axonemal light intermediate chain 1)
- DPP6 (dipeptidyl peptidase like 6)
- DUSP1 (dual specificity phosphatase 1)
- EDNRB (endothelin receptor type B)
- EED (embryonic ectoderm development)
- EGFR (epidermal growth factor receptor)
- EIF2B1 (eukaryotic translation initiation factor 2B subunit alpha)
- ELAC1 (elaC ribonuclease Z 1)
- EML3 (EMAP like 3)
- EP300 (EP300 lysine acetyltransferase)
- FAM149B1 (family with sequence similarity 149 member B1)
- FAM162A (family with sequence similarity 162 member A)
- FBXO9 (F-box protein 9)
- FDFT1 (farnesyl-diphosphate farnesyltransferase 1)
- FFAR3 (free fatty acid receptor 3)
- FKBP4 (FKBP prolyl isomerase 4)
- FKSG49 (hepatocellular carcinoma-associated antigen HCA25b)
- FOLR1 (folate receptor alpha)
- FTCD (formimidoyltransferase cyclodeaminase)
- FUT3 (fucosyltransferase 3 (Lewis blood group))
- GDNF (glial cell derived neurotrophic factor)
- GGTLC2 (gamma-glutamyltransferase light chain 2)
- GIP (gastric inhibitory polypeptide)
- GJB1 (gap junction protein beta 1)
- GNA12 (G protein subunit alpha 12)
- GPX7 (glutathione peroxidase 7)
- GRIN2C (glutamate ionotropic receptor NMDA type subunit 2C)
- GSK3A (glycogen synthase kinase 3 alpha)
- GUCA1A (guanylate cyclase activator 1A)
- HDAC6 (histone deacetylase 6)
- HEG1 (heart development protein with EGF like domains 1)
- HLA-B (major histocompatibility complex, class I, B)
- HLA-C (major histocompatibility complex, class I, C)
- HLA-DRB4 (major histocompatibility complex, class II, DR beta 4)
- HOXD10 (homeobox D10)
- HROB (homologous recombination factor with OB-fold)
- HTATSF1 (HIV-1 Tat specific factor 1)
- ICAM1 (intercellular adhesion molecule 1)
- ICAM3 (intercellular adhesion molecule 3)
- JADE2 (jade family PHD finger 2)
- JMJD6 (jumonji domain containing 6, arginine demethylase and lysine hydroxylase)
- JPT2 (Jupiter microtubule associated homolog 2)
- KAT6A (lysine acetyltransferase 6A)
- KIF14 (kinesin family member 14)
- KLHL21 (kelch like family member 21)
- LIPA (lipase A, lysosomal acid type)
- MAP2K5 (mitogen-activated protein kinase kinase 5)
- MELK (maternal embryonic leucine zipper kinase)
- MFSD1 (major facilitator superfamily domain containing 1)
- MTCL1 (microtubule crosslinking factor 1)
- MVB12B (multivesicular body subunit 12B)
- NNT (nicotinamide nucleotide transhydrogenase)
- NOP16 (NOP16 nucleolar protein)
- NOS3 (nitric oxide synthase 3)
- NPRL2 (NPR2 like, GATOR1 complex subunit)
- NUS1P3 (NUS1 pseudogene 3)
- OXA1L (OXA1L mitochondrial inner membrane insertase)
- PLCB3 (phospholipase C beta 3)
- PPAT (phosphoribosyl pyrophosphate amidotransferase)
- PRR15L (proline rich 15 like)
- PSMD10 (proteasome 26S subunit, non-ATPase 10)
- PSMD2 (proteasome 26S subunit ubiquitin receptor, non-ATPase 2)
- PSPH (phosphoserine phosphatase)
- RAB3GAP1 (RAB3 GTPase activating protein catalytic subunit 1)
- RALA (RAS like proto-oncogene A)
- RPN1 (ribophorin I)
- SH3BP5 (SH3 domain binding protein 5)
- SKIC2 (SKI2 subunit of superkiller complex)
- SMNDC1 (survival motor neuron domain containing 1)
- STAT5B (signal transducer and activator of transcription 5B)
- TMCO1 (transmembrane and coiled-coil domains 1)
- TP53BP1 (tumor protein p53 binding protein 1)
- USP14 (ubiquitin specific peptidase 14)
- ZNF586 (zinc finger protein 586)
